# RIOK3 knockdown 96h PC3

Organism: Homo sapiens
Source: Enrichr library L1000 Kinase and GPCR Perturbations
Set type: genes differentially expressed after knockdown, knockout, mutation or overexpression of the named gene
Resource: https://clue.io/

Up-regulated or higher (300):
CCDC186, NUP214, RPL35A, GTPBP1, SRD5A2, MEGF8, LDB1, ZNF444, ACAD10, SMG7, TTLL5, OS9, ANKMY1, PEF1, AFF1, OLIG2, HAB1, STK38, FOXN2, CHERP, KMT2A, NCOA3, PAX5, TFIP11, MLXIP,
USP22, TLE6, ZNF10, SP2, WIZ, USP34, TIMP1, MC1R, PCNX2, KCNA4, MED12, H2BC13, IKZF2, CCDC57, ZCCHC14, C14orf93, TSHZ2, APC2, TDG, MYL10, MEF2A, TAF7L, TNKS, SLC12A3, GLP1R,
PPARD, NEURL1, CLK2, SQSTM1, ULBP1, UCP3, CCDC28B, RNF122, AMH, OSBPL10, ZFAND3, GPR157, MYF5, WFDC8, GLP2R, DCTN2, DDR1-DT, SPIDR, TRAF3, KIF24, POLR2A, L3MBTL1, CLCN7, PRKX, STK25,
IL23A, HSD17B14, DOCK9, SNAPC4, GNL3LP1, MYH14, PIP4K2B, MRTFA, C2orf42, SIRT5, E2F3, WDTC1, CDKN2A, SERGEF, PKD1P1, TCL6, NCOR2, FSCN2, ARHGEF2, FSTL4, ENGASE, CTDSP1, EGFR, CLCN6, CYP2D6,
PDCD11, APBA1, RPL3, PRDM2, RNF185, PATZ1, TRAPPC10, PHF21A, DNAJC4, GTF3C2, HOXD9, NPC1, EPB41L5, TRMT9B, CDKL3, CCDC106, PRCC, LOC729164, NPPA, SIPA1L3, ZFP64, SLC2A4, SMARCD1, MORC2, TUT1,
INF2, TFEB, KRT85, GPATCH2L, NPIPA1, PDCD6, IBA57, ZNF358, FAM215A, WNK1, INTS15, TCF7, ZMIZ1, PSG1, PAPOLG, SMARCC2, EP300, MAPK8IP3, TAF4, SUPT20H, GMEB2, CBLB, SOCS7, NYX, ATP4B,
IRGQ, ZNF135, MAST2, REPS1, NPY4R, ZNF629, NAA60, SLC39A9, TLL2, DAB1, BEST1, CFAP70, REL, KEAP1, HCG9, ALMS1, ESRRG, ZNF224, SAFB, EPM2A, CHRNA10, ZC3H7B, TMEM212, RABEP2, BAZ2A,
MASP2, ZSWIM8, POLL, DRICH1, NOP53, ZSCAN2, BRF1, CSNK1E, ESRRA, E2F1, ZNF668, MYOG, STAU1, PLAGL2, RNF40, CEP164, GRIP2, ZNF3, TLX1, RING1, TMSB4Y, PRKD2, POU2F2, URB1, SCIN,
DYM, PKNOX1, BAIAP2L2, HCN2, DLX6, FBXW4, CDADC1, ZFYVE26, IGSF9B, ARHGEF12, ERC1, EEF2, CEP162, TBX4, NFKBIL1, ZNF446, DCTN1, DOHH, AKAP13, RALGPS1, ZNF274, CD22, PI4KB, PAPPA2, ATXN2L,
LOC100294145, GON4L, RPL13, TRPC4, PAWR, CSNK1D, VPS13B, FOXP3, HYDIN, AP5Z1, LINC02249, FAM120C, CCT8L2, RNF216, LOC100131510, MYO7A, MRM1, IKZF4, MYO10, BICRA, FLJ11292, KCNA10, PROZ, FOXO4, MZF1,
CES1P1, ILF3, GCNT4, MKRN3, AURKC, DCAF8, PCDH11X, TEX41, MYL6, PSG7, INO80D, HECTD4, CLCNKB, SMARCA4, UBQLN4, GABARAPL3, IRAK4, TK2, ZNF688, PPARA, FABP2, CDKN1A, HR, TRMT61A, ZNF506,
LINC01711, PPRC1, GRIK1, RNLS, CLDN14, TIMELESS, ZNF667, ZNF574, SMG5, ANKH, BAG6, MED14, MDM2, SLC9A5, ZFHX2, EEF1G, ZNF44, PSEN2, TECTA, GCKR, NT5C2, CUL9, ALDOAP2, KLF12, LILRB5

Down-regulated or lower (300):
RASSF7, DUS2, BARX2, ITGAE, NUP85, KRT3, BRCA2, TBX1, RPLP0, DELEC1, EMC1, CINP, ROR1, MOS, NCAPG, ADCY10, SSX7, PACC1, ATP6V1D, ADAM20, BRIP1, MBTPS2, PBOV1, RPL41, TTK,
OR10C1, TIGD6, SOX30, PURG, IL4, LAMA1, COL19A1, ANAPC13, LZTS1, CCNB1, CYLC1, GUCA1B, NUP88, NDUFAF5, ANKEF1, ZNF41, SOX14, ING2, RPL10, SARDH, TPGS2, RNH1, UMPS, BNIP3, HTR7P1,
RGS11, SMG7-AS1, HLA-DRB4, GLE1, RPL32, ARK2N, PTTG3P, CDC27, TPI1, ST8SIA2, RFC1, IFNA5, SSX3, LINS1, EEF1AKMT2, SRSF7, ICMT, APBB1, TRIM46, CCNB2, QPCTL, MAP2K4, STAM2, CDC25C, SYPL1,
ARL2BP, ARMC7, KCNV2, TMEM62, ASIC2, ERCC6L, ZSCAN32, NEIL3, GAD2, GP2, BCAP29, BPNT1, PPP1R7, GDNF, PLK4, TAS2R13, ESRRB, HJURP, PRKAA2, LLPH, KIF20A, IL12A, SNX3, CLTC, GRM7,
FHL2, COQ3, TUBGCP5, MRPL20, INSRR, ATG5, NTSR2, FKRP, CDKN2D, RPN1, NOX3, HCRTR1, THOC5, USP32, SCLY, CLOCK, SCN5A, PTH, NACA2, RPS3A, PARD6B, DDO, TEDAR, RINT1, OR3A2,
AFF3, ARRB1, GATB, AURKA, SPTLC1, NDUFA2, GFRA3, NRF1, KRT35, VENTXP1, ASIC3, IRGC, NCBP1, HEMK2, UCHL5, TAF9, RBMS2, PPIAL4A, WNT16, CDCA3, CYREN, GUF1, PSPN, CDC20, AOC2,
CCNH, FBXO4, PTTG2, OR5I1, USP46, MRPL58, SNAPC5, SNTB2, CENPQ, CNGB3, PFKFB4, MTFR1, RPS6, KCNH1, AMELY, SMU1, DDX25, TAS2R8, COPS5, HUS1, CATR1, TCP10L3, RPS18, GPD2, KDM4D,
RAD51, BIRC5, FIRRM, WRAP73, SSX2IP, HOXB8, KCNC3, HTR1E, RPS15, PIK3R4, FBXL8, PARPBP, INSL6, KRTAP1-3, POLR1F, ORC5, ZCCHC4, ABCB8, SLC66A3, PLEKHH3, PPIA, DRD3, OR2B6, GP5, GIPR,
ADRA1D, HSF2BP, ANAPC1, CCAR2, IL2, ARHGAP11A, DIAPH2-AS1, CDCA8, NEK2, NCKIPSD, CD28, RPL7A, SLC5A4, ATXN7L1, RPL27, PIK3CB, LOC730227, RPL23A, RBMXL2, DNMT3L, SEC14L3, GPR32, PPP2R5A, STAMBPL1, NIN,
CAMK4, GINS3, KLHL20, C22orf31, RBFA, CDKL5, ATP2B3, TUBA8, NEUROG3, INCENP, TEX13B, GLMN, RAB3B, RPS12, GABRG3, AP4S1, AVPR2, PRLR, GRIN2D, TMCO1, RPLP1, STAG3L4, KCNK7, ALLC, SAGE1,
NTSR1, LINC00837, SKA1, KIF18A, FGF3, BRDT, HNRNPA3P1, EEF1A1, GLRA1, POLR2L, HS3ST1, CYP2U1, RHBDL1, CRHR2, PDE11A, PHKA1, AZGP1P1, KIF23, FGF23, LOC400084, CEMP1, H2BC15, RAN, GTF2A2, OPRM1,
RRH, IFNA8, HMMR, UBA3, EXO1, CDY1, RPS19, LRIT1, CYP2A7P1, RAB3D, BUB1, DNAJC22, PHTF2, BLZF1, TNNI3K, ESR1, TRPC7, GUCY2D, ZP2, OR2J3, MTNAP1, MINDY2, PRKAG2, CBL, DOCK5
